# BRD-K65904652_-666_HA1E_6.0_h_10.0_um

Organism: Homo sapiens
Source: Harmonizome dataset LINCS L1000 CMAP Signatures of Differentially Expressed Genes for Small Molecules
Set type: small molecule perturbation
Association: gene-small molecule associations by differential expression of gene following small molecule perturbation
Measurement: gene expression by L1000 assay

Increased expression (49):
SCD PRAME AMIGO2 IFITM1 PNMA8A DEFB1 CRYBG1 MAP4K4 MT2A F2R PEG10 SOX4 OAT RHOB SEMA3C PHLDA1 XBP1 PLCB1 IFITM2 SRGN PFKFB3 PLA1A LRP4 EFEMP1 MAPT
NPEPL1 PRKCQ PTGS2 PLAC8 GZMB GALNT10 ALCAM IGFBP1 APOBEC3A NRN1 ADAM19 S100A10 MT1X CFD SLC5A6 IDS 1060P11.3 LEPR NEDD9 TLR4 SMCO4 SRC LGR5 CSRP2

Decreased expression (36):
PCSK1, TSPAN12, IFRD2, PSMD2, SOCS2, SERPINI1, BCL7B, PGBD5, COL10A1, ADAM28, SERPINF1, FGFR3, FMO1, NAT1, CLDN10, XYLT1, TNFAIP6, PAEP, S100P, MEF2C, CPE, MARCHF3, MUC16, H4C3, CDH6,
CHGB, GAL, ST6GALNAC5, TCF4, MCUB, DLK1, VCAM1, SFRP4, CNPY3, VDAC1, IRAG2
